Gene set: LJP007 A375 24H-sirolimus-10
Species: Homo sapiens
Database: Enrichr library LINCS L1000 Chem Pert
Set type: genes differentially expressed after treatment with a drug or compound
Resource: https://clue.io/

Up-regulated or higher (46):
ALDH5A1 ALDOA ASS1 BEX1 BEX3 CAMK2N1 CD55 CHAC1 CHN2 CRISP3 DECR1 DKK1 DLK1 DNAJB9 ETS2 FGF13 HERPUD1 HOXD1 IFI6 IGHD INHBA LTBP1 MAN1A1 MAP2K3 MAP7
MDK MSRB2 MUC5B NEB NT5E OAS1 PIGP R3HDM2 RGCC RHOBTB3 SEC62 SLC2A10 SLC38A2 STAT1 STX1A TBC1D31 TCEAL4 TMOD1 TSPYL5 TST ZDHHC11

Down-regulated or lower (31):
- ALDOC (aldolase, fructose-bisphosphate C)
- ANGPT1 (angiopoietin 1)
- ANXA3 (annexin A3)
- C7 (complement C7)
- CSRP2 (cysteine and glycine rich protein 2)
- CXCL13 (C-X-C motif chemokine ligand 13)
- CXCL5 (C-X-C motif chemokine ligand 5)
- DHX9 (DExH-box helicase 9)
- DNAJB6 (DnaJ heat shock protein family (Hsp40) member B6)
- EFEMP1 (EGF-like fibulin extracellular matrix protein 1)
- EPHA3 (EPH receptor A3)
- FABP4 (fatty acid binding protein 4)
- FHL1 (four and a half LIM domains 1)
- GJA1 (gap junction protein alpha 1)
- GRWD1 (glutamate rich WD repeat containing 1)
- HOXA5 (homeobox A5)
- HOXC6 (homeobox C6)
- IFRD2 (interferon related developmental regulator 2)
- ITGAE (integrin subunit alpha E)
- KCTD12 (potassium channel tetramerization domain containing 12)
- LPAR6 (lysophosphatidic acid receptor 6)
- MATN2 (matrilin 2)
- NFIB (nuclear factor I B)
- PDHX (pyruvate dehydrogenase complex component X)
- PEA15 (proliferation and apoptosis adaptor protein 15)
- RGS1 (regulator of G protein signaling 1)
- RGS2 (regulator of G protein signaling 2)
- RPS6KA1 (ribosomal protein S6 kinase A1)
- TBC1D4 (TBC1 domain family member 4)
- WASHC4 (WASH complex subunit 4)
- YES1 (YES proto-oncogene 1, Src family tyrosine kinase)
